LJP005 MCF7 3H-CYT387-10
Homo sapiens, Enrichr library LINCS L1000 Chem Pert

Set type: genes differentially expressed after treatment with a drug or compound
Resource: https://clue.io/

Up-regulated or higher (52):
PFKM DUSP2 TSPAN13 TFF3 CYP1B1 COL6A1 SRRM2 FOSB SLC39A14 EREG EIF5A CD59 PRAME HP CDC42 EIF1AY CFH TMC5 PECR IGHMBP2 LCN2 BHLHE40 CXCL2 CXCL1 RHOV
TCN1 APOE LAPTM4B GRB10 TARBP1 HAPLN1 PHKA1 IER3 TBCB KDM5D NUP93 DDIT4 ZC3H12A DDX3Y SAT1 JUN IGF1R NTS EGR1 RPS4Y1 CXCL8 CXCL3 MAP3K4 TIPARP COL1A1
EGR3 SERPINE2

Down-regulated or lower (77):
- ADIRF (adipogenesis regulatory factor)
- ADRB2 (adrenoceptor beta 2)
- APPBP2 (amyloid beta precursor protein binding protein 2)
- AQP3 (aquaporin 3 (Gill blood group))
- AURKA (aurora kinase A)
- BAMBI (BMP and activin membrane bound inhibitor)
- BST2 (bone marrow stromal cell antigen 2)
- C2CD5 (C2 calcium dependent domain containing 5)
- C6orf62 (chromosome 6 open reading frame 62)
- CADM1 (cell adhesion molecule 1)
- CCL5 (C-C motif chemokine ligand 5)
- CCNA2 (cyclin A2)
- CCNE2 (cyclin E2)
- CDO1 (cysteine dioxygenase type 1)
- CEBPA (CCAAT enhancer binding protein alpha)
- CITED2 (Cbp/p300 interacting transactivator with ED-rich tail 2)
- CRK (CRK proto-oncogene, adaptor protein)
- CRYBG1 (crystallin beta-gamma domain containing 1)
- CX3CR1 (C-X3-C motif chemokine receptor 1)
- CYB561 (cytochrome b561)
- DACH1 (dachshund family transcription factor 1)
- DENND1B (DENN domain containing 1B)
- DHRS2 (dehydrogenase/reductase 2)
- DPYD (dihydropyrimidine dehydrogenase)
- EFS (embryonal Fyn-associated substrate)
- FHL1 (four and a half LIM domains 1)
- GATA3 (GATA binding protein 3)
- GATM (glycine amidinotransferase)
- GIMAP6 (GTPase, IMAP family member 6)
- GNAS (GNAS complex locus)
- H2BC8 (H2B clustered histone 8)
- HGF (hepatocyte growth factor)
- HOPX (HOP homeobox)
- HPGD (15-hydroxyprostaglandin dehydrogenase)
- IDH1 (isocitrate dehydrogenase (NADP(+)) 1)
- IGL (immunoglobulin lambda locus)
- IL32 (interleukin 32)
- JADE3 (jade family PHD finger 3)
- LBR (lamin B receptor)
- LRIF1 (ligand dependent nuclear receptor interacting factor 1)
- MED13 (mediator complex subunit 13)
- MGP (matrix Gla protein)
- MYH11 (myosin heavy chain 11)
- MYLK (myosin light chain kinase)
- NEDD9 (neural precursor cell expressed, developmentally down-regulated 9)
- NOL3 (nucleolar protein 3)
- NR2F1 (nuclear receptor subfamily 2 group F member 1)
- NUSAP1 (nucleolar and spindle associated protein 1)
- OPN3 (opsin 3)
- PAPSS2 (3'-phosphoadenosine 5'-phosphosulfate synthase 2)
- PCP4 (Purkinje cell protein 4)
- PDGFC (platelet derived growth factor C)
- PLAC8 (placenta associated 8)
- PLEKHA5 (pleckstrin homology domain containing A5)
- PLN (phospholamban)
- POSTN (periostin)
- PRKACB (protein kinase cAMP-activated catalytic subunit beta)
- PRR15L (proline rich 15 like)
- PSMB8 (proteasome 20S subunit beta 8)
- PTN (pleiotrophin)
- RRM2 (ribonucleotide reductase regulatory subunit M2)
- S100A10 (S100 calcium binding protein A10)
- SCGB2A2 (secretoglobin family 2A member 2)
- SLC5A3 (solute carrier family 5 member 3)
- SMC1A (structural maintenance of chromosomes 1A)
- SOCS2 (suppressor of cytokine signaling 2)
- SORBS1 (sorbin and SH3 domain containing 1)
- SOX4 (SRY-box transcription factor 4)
- SPARC (secreted protein acidic and cysteine rich)
- SPP1 (secreted phosphoprotein 1)
- TAP1 (transporter 1, ATP binding cassette subfamily B member)
- TMX4 (thioredoxin related transmembrane protein 4)
- TNIP1 (TNFAIP3 interacting protein 1)
- TYMS (thymidylate synthetase)
- WASF3 (WASP family member 3)
- XIST (X inactive specific transcript)
- ZNF185 (zinc finger protein 185 with LIM domain)
